GSE196699_7_v_6_prdm16_mouse
Mus musculus (genes given as human orthologs), Harmonizome dataset RummaGEO Gene Perturbation Signatures

wt+shscr+camp inguinal white adipoctyes mrna rep. strain c57bl/6 wild type perturbation scramble shrna 3' 5' cyclic amp adipocytes vs prdm16 ko+shappbp2+vehicle inguinal white adipoctyes mrna rep. strain c57bl/6 knockout perturbation appbp2 shrna vehicle adipocytes (RummaGEO, )

Study: GSE196699
Link: https://rummageo.com/term-search?q=GSE196699
Set type: gene perturbation
Association: gene-gene perturbation associations by differential expression of genes across RNA-seq samples from NCBI GEO
Measurement: gene expression by RNA-seq

Increased expression (851):
ABHD4, ABL2, ABLIM1, ABRACL, ACAP3, ACP2, ACSS2, ACTA2, ACTB, ACTG1, ACTG2, ACTN1, ACTN4, ACTR2, ACTR3, ACVRL1, ADAM12, ADAM33, ADAMTSL5, ADCY7, ADCYAP1R1, ADD1, ADD3, ADGRE5, ADH1C,
ADH7, ADM, ADNP2, ADPGK, ADRA1D, AFAP1, AFDN, AFF3, AFF4, AGA, AHCYL1, AHNAK, AKAP12, AKR1A1, AKT3, ALS2, AMDHD2, AMOT, AMOTL1, AMOTL2, ANAPC11, ANGPTL2, ANK1, ANKFY1, ANKH,
ANKRD1, ANKRD12, ANKRD28, ANKRD40, ANLN, ANTXR2, ANXA1, ANXA3, ANXA6, AOPEP, AP1M1, AP1S1, AP2B1, AP3D1, AP3S1, APPL2, ARAP1, ARHGAP10, ARHGAP18, ARHGAP21, ARHGAP31, ARHGAP42, ARHGEF10L, ARHGEF17, ARHGEF2,
ARHGEF25, ARID5B, ARL8A, ARNT2, ARPC5, ARSA, ASAH2, ASAP1, ASAP3, ATF6, ATG12, ATOH8, ATOSA, ATP2B1, ATP2C1, ATP6V0B, ATP6V1A, ATP6V1B2, ATP6V1D, ATP6V1G1, ATP8B1, ATXN1, AURKAIP1, AXL, B3GALNT1,
B4GALNT1, BACH2, BCAR1, BCL10, BCL2, BCL2L1, BEX3, BID, BLTP3B, BOC, BOK, BSCL2, BTG2, C14orf180, C19orf12, C1orf198, C1QTNF5, CA3, CA5B, CAB39L, CACNA1G, CACUL1, CAMK2D, CAP1, CAPN2,
CAPN5, CAPN6, CASP9, CAV1, CCDC80, CCL2, CCN1, CCN2, CCN3, CCN4, CCND1, CCRL2, CD109, CD248, CD274, CDC42EP3, CDH2, CDH3, CDK14, CDK5, CDK6, CDS2, CELF2, CEMIP, CEP295NL,
CERCAM, CFL1, CFL2, CGNL1, CH25H, CHMP3, CIC, CITED2, CKAP5, CLCN7, CLIC4, CLIP2, CMKLR1, CMPK2, CMTM3, CNN2, CNN3, CNPPD1, COL12A1, COL6A3, COL8A1, COLEC12, COMMD3, COMT, CORO1B,
CORO1C, CPE, CPEB1, CREB3L1, CREBL2, CRIP2, CRYAB, CRYBG3, CSF1, CSPG4, CSRP1, CTDSP2, CTNNA1, CTNNB1, CTNS, CTPS2, CTSA, CTSD, CTSK, CTTNBP2NL, CUBN, CUEDC1, CUX1, CXCL12, CYB5R1,
CYB5R3, CYGB, CYLD, CYP19A1, CYTH3, DAG1, DAP, DAXX, DBN1, DBNL, DCLK2, DCLRE1A, DDB1, DDHD1, DENND4A, DHRS3, DHRS9, DHX58, DKK2, DLG3, DLGAP4, DNAAF9, DNAJB4, DNAJC13, DNASE2,
DOCK5, DOT1L, DPEP1, DPP7, DSTN, DTX3L, DTX4, DUSP3, DUSP7, DYNC1H1, DYNC2LI1, DZIP1L, EEF2K, EGR1, EGR2, EGR3, EHBP1, EHBP1L1, EHD2, EHD4, EIF2AK4, EIF4EBP1, EMC2, EMILIN2, EMP1,
EMP2, EMP3, EPB41L1, EPB41L2, EPHB3, EPHX1, EPPK1, ERF, ESYT2, EXO5, EXT1, F11R, F2R, F8, FADS1, FADS2, FAM124A, FAM13B, FAM171A1, FAM171B, FAM180A, FAM234A, FAM43A, FAM53B, FARP1,
FAT1, FBLIM1, FBXL17, FBXO32, FER, FERRY3, FGD3, FGF14, FHDC1, FHL1, FHL2, FHL3, FILIP1L, FKBP5, FLNA, FLNC, FLT1, FMN1, FNBP1, FOCAD, FOXS1, FRMD4A, FSCN1, FUCA2, FXYD1,
FZD2, FZD5, G0S2, GALM, GALNT17, GALNT18, GARRE1, GAS6, GASK1B, GBE1, GCNT1, GDPD2, GHRL, GLIS2, GLMP, GNAI2, GNAQ, GNB4, GNPDA1, GNS, GPNMB, GPR161, GPR176, GPRIN3, GPSM2,
GPX3, GPX8, GREB1, GREM1, GRIA3, GRINA, GRK6, GRN, GULP1, GXYLT2, GYG1, H6PD, HACD4, HAPSTR1, HBEGF, HCFC1R1, HEXA, HIP1, HIPK2, HIVEP3, HMGA1, HMGA2, HMOX1, HRCT1, HS1BP3,
HSPA4, HTR1B, HTR2A, HVCN1, IAH1, IFI30, IFIH1, IFIT2, IGF2BP2, IGLON5, IKBKE, IL17RD, IL1RN, ILK, INF2, INPPL1, IRF1, IRF2, IRF5, IRS1, ISLR, ITGA5, ITGB5, ITGBL1, ITM2B,
ITM2C, ITPRID2, ITPRIPL2, JUP, KCNAB1, KCNS2, KCTD10, KCTD20, KCTD5, KIAA0319L, KIAA0930, KIDINS220, KIF1C, KLF3, KLF6, KLHDC2, KLHDC8A, KLHL24, L3MBTL3, LAMA2, LAMC2, LAMTOR1, LANCL3, LAPTM4B, LARGE1,
LASP1, LATS2, LAYN, LBH, LBP, LDLRAD4, LGALS3BP, LGALSL, LGR6, LIFR, LIMA1, LIMK2, LIMS1, LIMS2, LIX1L, LMO7, LMOD1, LOXL3, LPIN1, LPL, LRCH1, LRIG1, LRRCC1, LRRFIP1, LRRK1,
LRRN4CL, LTBP3, LURAP1L, LUZP1, LYST, MAMDC2, MAN1C1, MAOA, MAP1A, MAP1LC3B, MAP2K3, MAP4, MAP4K3, MAPK3, MAPKAPK3, MAPRE2, MARCHF8, MARCKS, MAST2, MATN2, MCFD2, MCOLN1, MEF2C, MEGF10, MFAP5,
MFN1, MFSD1, MGAT4B, MGRN1, MICAL1, MICAL2, MICALL2, MICU1, MID1IP1, MID2, MITF, MMP11, MMP14, MOB3A, MPP1, MPRIP, MRC2, MSN, MSRB3, MTUS1, MTUS2, MXRA7, MXRA8, MYADM, MYCBP2,
MYH10, MYL6, MYL9, MYLIP, MYLK, MYO10, MYO18A, MYO1C, MYO1D, MYO1E, MYO7A, MYOF, NAA20, NACC2, NAGK, NATD1, NAV2, NBL1, NCOA3, NEDD4, NEDD9, NEK7, NEO1, NF1, NFIC,
NFIX, NGFR, NHLRC2, NIBAN1, NIBAN2, NKIRAS2, NLN, NLRC5, NMT2, NOTCH1, NPC1, NR3C1, NREP, NRG1, NRP2, NUAK1, NXPH3, OAS3, OLFML2B, OLFML3, OMD, OSBPL1A, OTUB1, OXR1, P2RX4,
P2RX7, PALLD, PAMR1, PARP11, PARP14, PARP3, PARP9, PARVA, PCBP4, PCDH19, PCDH7, PCYT1A, PDE1B, PDGFD, PDGFRB, PDLIM1, PDLIM2, PDLIM5, PDLIM7, PDRG1, PDZD11, PEA15, PEAK1, PEAR1, PER3,
PGRMC1, PHKA2, PHLDB1, PHLDB2, PI4KA, PIK3IP1, PIK3R1, PIK3R5, PIP5K1C, PITPNM2, PJA2, PKD1, PKIG, PKP2, PLCE1, PLCG1, PLD3, PLEKHA4, PLEKHF1, PLEKHG2, PLEKHH2, PLEKHH3, PLEKHO2, PLIN4, PLK2,
PLS3, PLSCR3, PLTP, PLXNA1, PLXNB2, POSTN, PPFIA1, PPFIBP1, PPM1E, PPP1R12B, PRELP, PREX2, PRKAB2, PRKAR2A, PRKCD, PRKG2, PRNP, PRPS2, PRRX2, PRSS23, PRUNE2, PSMB10, PSMD8, PTCH2, PTGER4,
PTGS1, PTK2B, PTPN11, PTPN14, PTPN21, PTPRZ1, PWWP3B, RAB31, RAB32, RAB3GAP2, RAB3IL1, RAB7B, RAD50, RALB, RALY, RAPGEF1, RAPGEF3, RARA, RASA1, RASA4, RASSF2, RASSF8, RBFOX2, RBPMS, RCAN2,
RCBTB1, RENBP, RERE, RERG, RGL1, RGS12, RGS3, RHBDF1, RHEB, RIGI, RIN1, RIN2, RNF128, RNF144B, RNF150, RNF181, RNF213, RPS27A, RPS6KC1, RRAGC, RRAS, RSAD2, RSPO2, RSU1, RTN4,
RUBCN, RUNX1T1, S100A16, S100A4, SAMD14, SBF2, SCARB1, SCG2, SDC4, SEMA3D, SEMA3E, SEMA7A, SEPTIN11, SEPTIN5, SERINC3, SERPINE1, SERTAD2, SERTAD4, SETBP1, SFXN1, SGK1, SGPL1, SGPP1, SH3BGRL3, SH3GL1,
SH3KBP1, SHISA4, SLC16A10, SLC18A1, SLC18B1, SLC25A11, SLC27A1, SLC30A4, SLC35F5, SLC38A4, SLC40A1, SLC43A3, SLC49A4, SLC4A2, SLC5A7, SLC66A3, SLC6A8, SLTM, SMAD9, SMPD3, SMTN, SMURF1, SNAI2, SNAPIN, SNN,
SNTA1, SNX2, SNX24, SNX30, SNX4, SNX9, SOAT1, SOCS5, SORD, SOX4, SP100, SPART, SPATA6, SPECC1, SPG11, SPG21, SPOCK2, SPTBN1, SQSTM1, SRF, SRGAP2, SRP14, SSPN, ST3GAL2, ST3GAL5,
STAM, STEAP3, STK11IP, STK4, STK40, STMP1, STOML1, STON1, SVEP1, SWAP70, SYBU, SYDE1, SYNE1, SYNJ2, TAGLN, TANC1, TANC2, TAP2, TAX1BP3, TBC1D5, TBC1D9B, TCAF1, TCN2, TDRD7, TEK,
TENT5A, TENT5C, TEP1, TGFB1I1, TGFBR2, TGM2, THBS2, THUMPD2, TIMP2, TIMP3, TINAGL1, TLCD2, TLN1, TLR3, TLR4, TM4SF1, TMCO4, TMED10, TMEM106A, TMEM119, TMEM140, TMEM144, TMEM150A, TMEM200A, TMEM250,
TMEM43, TMEM86A, TMSB4X, TNFRSF12A, TNRC18, TNS1, TNS2, TNS3, TOR3A, TPM1, TPM2, TRAF5, TRAPPC3, TRIB2, TRIM21, TRIM47, TRPM7, TSC1, TSPAN4, TSPAN5, TSPAN7, TTC28, TTC3, TULP4, TXNIP,
TYK2, UACA, UAP1L1, UBA7, UBE2H, UBE2L6, UNC93B1, USP18, UTRN, VASN, VASP, VCL, VDAC2, VEGFC, VEGFD, VEZF1, VGLL3, VIM, VPS13C, VPS26A, VPS26C, VPS33A, VPS8, WASHC2C, WASHC4,
WASHC5, WDFY1, WDR1, WDR81, WIPI1, WNT16, WSB2, WWC2, WWP2, YPEL5, YWHAB, YWHAH, ZBTB20, ZBTB8A, ZC2HC1A, ZCCHC2, ZFP36L2, ZFYVE26, ZMYND8, ZNF365, ZNF521, ZNF827, ZNFX1, ZXDC, ZYX,
ZZEF1

Decreased expression (645):
TNKS2 APLN SLC39A14 CBARP NFKBIZ ADARB1 SAFB2 ITGAV MMP2 NUFIP1 FITM2 SASH1 ANKRD17 THAP12 NR4A3 BRIP1 NFKB1 SOD2 ADAMTS16 GNG4 CREM HNRNPC ATG2B LARP1B SOCS3
PLIN2 B4GALT1 SYNPO PANK3 PEG10 GYS1 SLC66A2 NOD1 TLL1 HK2 CTBP2 ABHD17B ARL6IP6 RNF19B BIN1 ITPRIPL1 OSMR TOM1L1 FOXO4 NR4A2 GLUL PRR13 TWF1 ISCA1 IL33R
TPI1 SLC7A11 CHTOP BAG3 SAR1A UCK2 CD55 IL15RA MGP PTPRN TEAD1 STK11 TPR WNT11 TBX15 TSPAN11 PDGFC KIF26B BHLHE40 EMD S1PR3 EPAS1 SLC38A1 PJA1 RNF149
ACKR3 HSPA2 VCAM1 MAN2A1 DDX6 SNAPC1 PMP22 PTPRF RDH10 TIMP1 SRSF7 SRSF11 AUH TGM1 NAV1 THSD7A CSF2RB CRABP2 ERO1A PENK HSD17B7 CYP26B1 P4HA1 ICE1 TXNRD1
PLRG1 ZNF704 FBLN5 SEMA3C IL13RA1 EPB41L3 CDCA7 SMIM14 ADAMTS1 MEDAG PCNA POU6F1 SEMA5A TNFSF11 DHX40 USP37 EGLN1 PROCR CAMKK2 CHST11 UGDH SLC4A4 LRP1 FXR2 XYLT1
CLUH MAB21L1 APPBP2 NEK6 USP53 PCNX1 BAIAP2 PABPC1 ARNT DGAT1 SLBP FGL2 CSRNP1 MINDY1 JAK1 ACSL4 TUBA1C SPON2 GCK NARF GPM6B RAB6A SIPA1L1 HIF1A AAK1
E2F2 PDPN CTSL GALNT2 RABGGTB B4GALT6 DNAJC9 STX6 AKAP13 MYO1B GPRC5B NFIL3 MEGF9 NCBP1 PTPN1 BZW1 ARID3A ISM1 B4GALT5 TNFAIP6 SLC6A5 ZMYM3 GPALPP1 IL6 PAX3
NFXL1 SLC25A5 RAMP3 RBMS3 CXCL14 RORB ARID5A DNAJA2 PLPP3 BCL6 MASP1 CHP1 YBX1 GGCT EDRF1 RBM26 IQGAP2 GPD2 CCNL2 STRAP BAALC HERC2 ELOVL6 ACVR1B IGFBP4
SIK3 EPB41 PLAGL1 MORF4L2 EIF3I NOTCH2 N4BP2 TUBB3 LHFPL1 IMPDH2 SRRM2 SSX2IP LDAF1 DCTN3 DDIT4 GRK5 TNC KRT13 ODC1 PFKL SRSF2 SMIM3 NPPC HIGD1A PBX1
GPCPD1 TINF2 ECM1 ITGB8 HSPD1 NOP9 ARRDC4 HOXB9 ENAH THBD NONO CDR2L C9orf72 NUS1 EP400 RASGRF1 ISY1 ACKR2 KIRREL1 GPAT3 EZR CPT1A TOB1 IL31RA ETV6
ADGRD1 SLC9A1 GLIS3 HJURP MSH3 GAP43 PTGFR DGCR8 NFE2L2 GCLC TAC1 POLR2A MACF1 SLC38A2 TSHZ3 DNAJB6 INSR RNF217 RTN4RL2 PDHB DAB2IP DIO2 DDR2 JADE2 IL6ST
CLMP DLK1 SLC2A1 ARL4C EIF5A NSD1 GMNN SLC35E1 PTN CCNE2 HDAC4 ATG9A GPC1 P4HB MTHFD1L CD24 RUNX1 SRM DACT1 ARRDC3 NAV3 ADGRL2 SEMA6A NRIP1 RCC1
CYC1 SEC61A1 SENP2 KMT2C NSG1 TAF1 PAK3 MARCHF3 EEF1B2 FGFR2 PMAIP1 ECEL1 CHCHD2 MMP19 BCL9L ZNF462 PPP1R3C AK2 JARID2 PTPRJ PDXK DIS3 PARD3 UAP1 PXN
GLIS1 ALKBH1 STAC2 RHOU NPNT TNFRSF1A HSPA8 SV2C ABHD5 GPR35 FGF2 MLEC CLCF1 SLC25A3 DAGLA PAPPA LRRC58 PGAM1 PDE10A EPS8 GFPT2 PTBP1 IL33 TNFAIP2 CHSY1
JADE1 IRS2 PAPPA2 SH3PXD2B PXDN DNMT1 FZD1 PROS1 ANK3 TMEM100 CNNM4 NFATC4 PI4K2B SQLE CAB39 KNOP1 NHSL1 TFDP1 RBM22 PRDM2 CDK2AP2 ELF1 NCKAP1 SOX11 RREB1
ETS2 PDK1 LRRC32 ABCA1 CCND2 FST AQP1 PPP3CA SLC6A17 NFATC1 UCP1 FTH1 SLC2A13 DCBLD2 GFRA1 IGFBP5 SOCS2 UBR2 MAPKAPK2 CALM1 NET1 GFPT1 PPP1R10 HNRNPA2B1 HEXIM1
SLC10A6 MMP17 RGS2 AGO2 BTG1 ATRNL1 PRG4 NXN SLC37A2 CDC6 FSTL1 MCM7 S1PR1 KCNE4 LIPH SPEN PRMT2IP SNED1 INPP5F PLAC8 APEX2 TLR2 MICALL1 HID1 PDE1A
FAM162A IER3 TSC22D1 FGF10 BCL3 CRISPLD2 TYMS HSPA12A MSLN CXADR NUP93 RNF122 NETO2 SLC23A2 ARHGAP29 ACSL1 LDHA HSPH1 CEMIP2 PEX5 ITPRIP STX11 UCP2 HTRA4 POLR1A
GCNT2 EIF4A1 VDR ARL5B SON HOXC10 HECTD2 PLXNA2 FBXL5 PPME1 WNT5A MCC MGST1 CSGALNACT1 BNIP3 SBNO2 PFKFB3 EPM2AIP1 IL17RA PLEKHG3 RRP1B SLC19A2 ELMO1 IPMK PLAU
ADAMTS9 CEP85 ANKRD13C TRIP11 TMEM41A GJA1 U2AF1 METAP1 ICMT ACAA1 PCSK1 HAS1 NRP1 HAS2 FGFR1 DUSP1 EGFR SOD3 DDI2 ATP5F1B NR2F1 MAN1B1 PRRG4 TRPS1 GSTO1
SLK ATP11C PPA1 HYCC1 JMY TOP1 TSLIG3A NABP1 KDM5A PRDX2 ALPL AKAP11 NAP1L5 SH3BGRL2 RSRC2 TUBB2A KSR1 NDRG1 PLOD2 CCNT1 HSPA9 UHRF2 DCTN4 FOXP1 KIF21A
BCAT1 SLC17A6 PITPNC1 ALAS1 TGFBR1 CCNL1 PDE4B MCAM REN GPRC5A DDX55 FBN2 ANKRD16 VGF SNX18 ST3GAL1 MTCL1 TPCN2 NMNAT2 CNBP SLC25A25 LRRC8B SLC12A2 TBL2 SRXN1
KHDC4 IBTK HLF CYP1B1 TTC39C TMEM87B CRABP1 HMGCR DBI ACO2 TIPARP GALNT1 CHAF1A ADAMTS4 TTYH1 FOSL2 SERPINE2 SLC16A3 MTNR1B LRRK2 GNAO1 ENPEP ANKRD10 FBLN1 LHFPL2
MDN1 PXDC1 EDEM3 AKAP8 EPRS1 NPTX1 IGSF9B ADAMTS2 PDE4D LAMB1 WWTR1 GDF10 UBE2Q2 SLC16A1 BMPER GOT1 DDX17 IL1R1 IL4R TXN2 COL11A1 TMEM164 XDH CSNK1D UBFD1
VEGFA MDFIC FNDC4 B3GLCT ARF4 CLASP2 NBEA ELL EIF4ENIF1 ABHD2 SLC41A2 CHD8 SDC1 SIK1 GFOD1 RPSA SPATA13 ZMIZ1 LSM3 STON2 LEMD3 PTGS2 HYOU1 COQ8B NXF1
IGF2R RPLP0 TUBB PNP ETNK1 TMED5 TMEM120A STAT3 DPY19L3 PDE3B NSUN2 COPG1 TGFBR3 KMT5A AK4 TRRAP SLIT3 ARPC3 ATP5F1D BAMBI
